Gene list: ticlopidine-4155
Species: Homo sapiens
Database: Harmonizome dataset CMAP Signatures of Differentially Expressed Genes for Small Molecules
Set type: small molecule perturbation
Association: gene-small molecule associations by differential expression of gene following small molecule perturbation
Measurement: gene expression by microarray

Increased expression (97):
- AAGAB (alpha and gamma adaptin binding protein)
- ABCC3 (ATP binding cassette subfamily C member 3)
- ABI2 (abl interactor 2)
- ACP3 (acid phosphatase 3)
- ADGRF5 (adhesion G protein-coupled receptor F5)
- ADGRG1 (adhesion G protein-coupled receptor G1)
- AKAP7 (A-kinase anchoring protein 7)
- AKR1C1 (aldo-keto reductase family 1 member C1)
- ANKRD2 (ankyrin repeat domain 2)
- APOBEC3C (apolipoprotein B mRNA editing enzyme catalytic subunit 3C)
- ATF3 (activating transcription factor 3)
- ATP2B4 (ATPase plasma membrane Ca2+ transporting 4)
- BCL2 (BCL2 apoptosis regulator)
- BIRC3 (baculoviral IAP repeat containing 3)
- BRF1 (BRF1 general transcription factor IIIB subunit)
- C2orf72 (chromosome 2 open reading frame 72)
- CASP10 (caspase 10)
- CCL5 (C-C motif chemokine ligand 5)
- CHAC1 (ChaC glutathione specific gamma-glutamylcyclotransferase 1)
- CIITA (class II major histocompatibility complex transactivator)
- CNOT9 (CCR4-NOT transcription complex subunit 9)
- COL5A2 (collagen type V alpha 2 chain)
- COPE (coat protein complex I subunit epsilon)
- DCSTAMP (dendrocyte expressed seven transmembrane protein)
- DDIT3 (DNA damage inducible transcript 3)
- DDIT4 (DNA damage inducible transcript 4)
- DDX60 (DExD/H-box helicase 60)
- DMPK (DM1 protein kinase)
- DOK1 (docking protein 1)
- DZIP1 (DAZ interacting zinc finger protein 1)
- E2F5 (E2F transcription factor 5)
- EGR1 (early growth response 1)
- EMID1 (EMI domain containing 1)
- EPYC (epiphycan)
- ERG (ETS transcription factor ERG)
- FAM234B (family with sequence similarity 234 member B)
- FBN1 (fibrillin 1)
- FHIT (fragile histidine triad diadenosine triphosphatase)
- FOS (Fos proto-oncogene, AP-1 transcription factor subunit)
- GBP1 (guanylate binding protein 1)
- GLB1L (galactosidase beta 1 like)
- GPR3 (G protein-coupled receptor 3)
- GRK5 (G protein-coupled receptor kinase 5)
- IFIT1 (interferon induced protein with tetratricopeptide repeats 1)
- IFIT2 (interferon induced protein with tetratricopeptide repeats 2)
- IL6ST (interleukin 6 cytokine family signal transducer)
- INHBE (inhibin subunit beta E)
- IRF1 (interferon regulatory factor 1)
- KLF6 (KLF transcription factor 6)
- KRT32 (keratin 32)
- LAMC2 (laminin subunit gamma 2)
- LARP6 (La ribonucleoprotein 6, translational regulator)
- LCOR (ligand dependent nuclear receptor corepressor)
- LILRB2 (leukocyte immunoglobulin like receptor B2)
- LUZP4 (leucine zipper protein 4)
- MAFF (MAF bZIP transcription factor F)
- MAPK8IP3 (mitogen-activated protein kinase 8 interacting protein 3)
- MBTD1 (mbt domain containing 1)
- MED18 (mediator complex subunit 18)
- MLLT10 (MLLT10 histone lysine methyltransferase DOT1L cofactor)
- MT1G (metallothionein 1G)
- MXD4 (MAX dimerization protein 4)
- NCKIPSD (NCK interacting protein with SH3 domain)
- NIBAN1 (niban apoptosis regulator 1)
- NMNAT2 (nicotinamide nucleotide adenylyltransferase 2)
- NUPR1 (nuclear protein 1, transcriptional regulator)
- OAS1 (2'-5'-oligoadenylate synthetase 1)
- OASL (2'-5'-oligoadenylate synthetase like)
- OR2F2 (olfactory receptor family 2 subfamily F member 2)
- PARP3 (poly(ADP-ribose) polymerase family member 3)
- PER1 (period circadian regulator 1)
- PGR (progesterone receptor)
- PLEC (plectin)
- PLEKHF1 (pleckstrin homology and FYVE domain containing 1)
- PLK3 (polo like kinase 3)
- PMAIP1 (phorbol-12-myristate-13-acetate-induced protein 1)
- POLL (DNA polymerase lambda)
- PPP1R15A (protein phosphatase 1 regulatory subunit 15A)
- PRSS53 (serine protease 53)
- PSMB2 (proteasome 20S subunit beta 2)
- PTPN1 (protein tyrosine phosphatase non-receptor type 1)
- PWAR5 (Prader Willi/Angelman region RNA 5)
- RABGAP1 (RAB GTPase activating protein 1)
- RBFOX1 (RNA binding fox-1 homolog 1)
- RGS5 (regulator of G protein signaling 5)
- RIGI (RNA sensor RIG-I)
- RNF125 (ring finger protein 125)
- RNF2 (ring finger protein 2)
- SARDH (sarcosine dehydrogenase)
- SAYSD1 (SAYSVFN motif domain containing 1)
- SLC7A11 (solute carrier family 7 member 11)
- TAP2 (transporter 2, ATP binding cassette subfamily B member)
- TESMIN (testis expressed metallothionein like protein)
- TNFAIP3 (TNF alpha induced protein 3)
- TNFRSF17 (TNF receptor superfamily member 17)
- TTPA (alpha tocopherol transfer protein)
- XRCC6 (X-ray repair cross complementing 6)

Decreased expression (98):
SRD5A3, TNFRSF11A, FBXO2, KIF13A, TRPM2, KIAA0319L, SEMA3G, RNPEPL1, SLC5A5, PLCD1, CPB1, TGFB1I1, LOXL3, PP14571, GPR157, FRMD1, DNMT3A, DNAJA4, CAMK1, PADI1, SLIT2, INO80D, OCA2, USB1, SLC35C1,
CRELD1, GAMT, PLSCR4, RHBDF2, MADCAM1, DOK5, P2RY4, ZMYM3, PGP, DYRK3, CD3D, WDR4, LY6G6C, GTF3C5, GLS2, PSKH1, FAM76A, DCUN1D2, ABCA7, GFPT2, AP1S1, GNAZ, SCN10A, ITGA3, PCDHB8,
RAD54L2, MICAL1, P2RY6, B3GNT4, CRY2, EPX, CIC, TTC33, GCNT2, F2R, CYP26A1, FBRS, PIGZ, KLHL28, MTCP1, B9D2, VPS50, ZBTB22, PCOTH, COPG2IT1, FLJ22184, NME5, KIT, CCDC85C, USP27X,
RNF208, ACTL8, POM121, PIGN, HROB, NDOR1, CYP2B7P, RNF122, SLC52A1, PMCHL1, TMCC2, CD82, ZSWIM1, PARG, FBXO4, ATP6V1B1, KLF7, OTUB2, TFAP4, RECQL4, TRAPPC14, MED24, NECAP2
